CNN1
Homo sapiens, CM4AI KOLF21J CRISPRi Gene Perturbation Atlas, Harmonizome

Up-regulated genes (191):
ABCA10 ABCA4 ABCA6 ADORA1 ADRA1A ALDH3B2 AMHR2 ANKRD2 ANKRD23 ANKRD33 AP1G2 APOBEC4 AQP7 ARFGAP2 ARL14EPL ARMCX5 ARMH2 ASAP1 ASCL2 ATG5 AVPR1B BCAS2 BRSK2 C1orf105 C1QL2
C4BPA C9orf50 CA1 CAMK2B CAPN9 CASP4 CATSPERH CCDC141 CCSER1 CD22 CD5 CD8A CERCAM CFH CIMIP6 CLIC3 CMPK2 CMTM5 CPA5 CPO CSAG3 CSNK2A2IP CYB5B DAND5 DHCR7
DMBX1 DMRTB1 DND1 DUSP29 ECH1 EDARADD EFCAB9 EFCC1 EGR2 ELOA2 EMP1 ERAP2 ERMN ERN2 ETF1 EXOC1L EXOC3L1 F9 FABP1 FAM167A FBXW5 FGL1 GABRA1 GAL3ST2 GIMAP2
GJC2 GOLGA8B GPR150 GPR68 GPR83 GRAP2 GSG1 GTF2F1 H2BW1 H2BW2 HABP2 HDDC2 HIPK4 HK3 HLX HRG IL17D IL1B IL1RAP IL22RA2 IRF4 ISLR2 KCNV1 KHDC3L KIAA1755
KIF4B KLK10 KLK11 KLRF1 LAMP3 LGALS2 LGSN LONRF3 LOX LTA LYRM2 MARCHF6 MIA MINDY2 MPL MROH5 MRPS30 MS4A7 MT1A MTNR1B MYOM2 NHLH2 NTSR2 NWD1 OLFML2B
OR10A2 OR2I1 OR51A4 OR52E5 OR52P1 P2RY6 PAX3 PCDHAC2 PCDHGA12 PCDHGB2 PECAM1 PGAM4 PIK3R6 PLAC8 PNLIPRP1 POU4F1 PROC PTGFR PTPRQ QRFP QTMAN R3HDML RAET1E RCBTB1 RFXANK
RGPD3 RNPEP ROR1 S100A1 S100B SAPCD1 SCAP SCN2A SELPLG SHISA8 SIM1 SIX6 SLC25A14 SLC38A9 SLC39A5 SLC6A17 SLC6A2 SMC4 SPA17 SPART SPHKAP SST STAT3 SYNE3 TAS1R1
TAS2R1 TAS2R19 TBXT THOC5 TMEM150C TMEM91 TREML1 TRPV5 TSNAXIP1 TTC8 UBXN10 VAX2 WDR87 WDSUB1 WFDC5 ZP2
